# AA-54-WG39_0.01uM

Organism: Homo sapiens
Source: Harmonizome dataset NIBR DRUG-seq U2OS MoA Box Gene Expression Profiles
Set type: drug perturbation
Association: gene-drug perturbation associations by differential expression of gene following drug perturbation
Measurement: gene expression by RNA-seq

Dose=0.01uM, 4-Aminobenzamide (Novartis, 76079)

Increased expression (12):
- GNG5 (G protein subunit gamma 5)
- EIF3F (eukaryotic translation initiation factor 3 subunit F)
- TRMT112 (tRNA methyltransferase activator subunit 11-2)
- MYL2 (myosin light chain 2)
- CDC20 (cell division cycle 20)
- ALDH7A1 (aldehyde dehydrogenase 7 family member A1)
- CMTM6 (CKLF like MARVEL transmembrane domain containing 6)
- VIM (vimentin)
- COX4I1 (cytochrome c oxidase subunit 4I1)
- CUTA (cutA divalent cation tolerance homolog)
- NPLOC4 (NPL4 homolog, ubiquitin recognition factor)
- NOP53 (NOP53 ribosome biogenesis factor)

Decreased expression (4):
- HBP1 (HMG-box transcription factor 1)
- TMED5 (transmembrane p24 trafficking protein 5)
- KBTBD4 (kelch repeat and BTB domain containing 4)
- ARL6IP5 (ARF like GTPase 6 interacting protein 5)

Link: https://pubchem.ncbi.nlm.nih.gov/compound/76079
